Organism: Mus musculus (genes given as human orthologs)
Source: Harmonizome dataset GEO Signatures of Differentially Expressed Genes for Small Molecules
Set type: small molecule perturbation
Association: gene-small molecule associations by differential expression of gene following small molecule perturbation
Measurement: gene expression by microarray

Increased expression (463):
ABCC5, ABCG1, ABHD12, ACOT11, ADAM8, ADAM9, ADAMTSL5, ADRB2, AGPAT4, AHNAK, AK8, ALDH3B1, AMDHD2, ANPEP, ANXA1, ANXA4, ANXA5, AP5B1, AP5S1, APBB1IP, APLP2, APOBEC1, APOBR, AQP9, ARG1,
ARHGAP24, ARL11, ARL4C, ASPRV1, ASS1, ATF3, ATP6V1C1, AXL, B3GNT8, BAG3, BCL2A1, BCL6, BHLHE40, BRI3, BST1, BTG1, C1orf162, C3orf70, CA13, CA4, CAMK1, CAPG, CAPN2, CARD11, CASP7,
CAV1, CCL17, CCL5, CCNG1, CCR5, CD14, CD180, CD274, CD276, CD300LD, CD300LF, CD300LG, CD33, CD52, CD68, CD74, CD80, CD83, CD84, CD86, CD9, CDC25B, CDC42EP2, CDC42EP3, CDH1,
CDK14, CERT1, CFP, CH25H, CHI3L1, CHMP2A, CIITA, CLEC10A, CLEC4C, CLEC4D, CLEC4E, CLEC6A, CLEC7A, CLIC1, CLOCK, CMTM3, CMTM4, CNR2, COL23A1, COXFA4L3, CPNE2, CPPED1, CRACR2B, CREB5, CRISP1,
CRYBG1, CSF1R, CSF2RA, CSF2RBP1, CSTA, CSTB, CTSA, CTSB, CTSC, CTSH, CTSS, CTTNBP2NL, CXCL16, CXCL2, CXCR2, CYP4V2, CYRIA, CYSLTR1, CYTH3, DAB2, DAPK1, DBNDD2, DCSTAMP, DDHD1, DEGS1,
DENND2A, DNASE1L1, DOK2, DOK3, DPEP2, DRAM1, DUSP1, DUSP16, ECM1, EGR1, EGR2, EMP1, EPS8, ERRFI1, ETS2, EVA1B, EVI2A, EVL, F10, F13A1, F2RL2, F7, FAM181B, FAM20C, FAM89B,
FAS, FBLIM1, FBXO4, FCER1G, FCGR2A, FES, FFAR2, FGF13, FGR, FLOT2, FLRT3, FOS, FPR1, FPR2, FSTL1, FURIN, FXYD5, FYB1, GAB1, GABARAP, GAMT, GAS7, GASK1B, GDF15, GDPD1,
GJA5, GNGT2, GNPDA1, GNS, GPCPD1, GPNMB, GPR137B, GPR171, GPR183, GPR68, GYPC, HAL, HAUS8, HAVCR2, HCAR2, HEBP1, HGFAC, HGSNAT, HLA-DMA, HLA-DMB, HLA-DQA1, HLA-DQB1, HLA-DRB5, HLX, HMOX1,
HR, HVCN1, ID2, IDS, IGF1, IGF2BP2, IL10RA, IL10RB, IL13RA1, IL18, IL1A, IL1B, IL1R2, IL1RN, IL2RG, IL4I1, IL7R, IQGAP1, IRAK2, IRF4, IRF5, ITGAE, ITGAM, ITGB2, ITPRID2,
JAML, JUNB, KCNK13, KCNN4, KCP, KCTD12, KLF4, KLHDC4, KLHL9, KLK3, LAMP2, LARGE1, LASP1, LCN2, LCP1, LENG9, LGALS8, LGMN, LHFPL2, LILRA6, LILRB3, LILRB4, LIMA1, LIPN, LITAF,
LMNA, LRG1, LRP1, LRP12, LRPAP1, LRRK2, LST1, LTF, LXN, LY9, LY96, LYZ, MAG, MAGEE1, MARCHF1, MARCKS, MCUB, MDFIC, MERTK, MFGE8, MGLL, MMP12, MMP13, MMP14, MMP8,
MMP9, MOCOS, MPP1, MREG, MS4A6A, MS4A7, MSN, MSRB1, MTSS1, MYO1F, MYO5A, NABP1, NAGK, NCK1, NCKAP1L, NFAM1, NFKBIA, NIBAN1, NIBAN2, NQO2, NR1H3, NRP1, OIT3, OLFM1, OLFML2B,
OSM, P2RX4, P2RY13, P2RY14, P2RY6, PALD1, PDE8A, PDGFA, PDPN, PDZK1IP1, PHLDA1, PHLDA3, PID1, PIK3R6, PILRA, PILRB, PLAU, PLAUR, PLCB2, PLD2, PLD3, PLD4, PLEC, PLEK, PLEKHA1,
PLEKHO2, PLK3, PLSCR1, PMP22, PON2, PRMT2, PRR15, PTGIR, PTPN12, PTPRC, PTPRO, PYCARD, QPCT, RAB11FIP5, RAB19, RAB7B, RAI14, RAPSN, RASGRP1, RBMS1, RGL1, RGS1, RHOC, RIN2, RNASE2,
RNASE6, RND3, RNF103, RPL3L, RUSC2, S100A1, S100A4, SAA3P, SAMD9L, SAMHD1, SAT1, SCEL, SCIMP, SDC3, SDC4, SDCBP, SEPTIN8, SERPINB12, SERPINB6, SGK1, SGPL1, SH2D1B, SH3BP2, SH3GLB1, SH3PXD2B,
SH3TC1, SHISA5, SHTN1, SIDT2, SIRPA, SIRPB1, SKIL, SLAMF9, SLC11A1, SLC15A3, SLC23A2, SLC25A45, SLC29A3, SLC2A6, SLC39A4, SLC41A2, SLC49A3, SLC52A3, SLC66A3, SLC6A12, SLC6A4, SLC6A6, SLC7A11, SLC7A2, SMOX,
SMPDL3A, SMPDL3B, SNX1, SNX24, SNX7, SOAT1, SOCS3, SPHK2, SPPL2A, SRD5A3, SRI, SRXN1, STX3, TAF9B, TAX1BP3, TBC1D9, TCF7L2, TDRD7, TF, TGFBI, TGFBR2, TGFBR3, TGM2, TICAM2, TIMP2,
TLR2, TLR4, TLR6, TLR7, TMEM106A, TMEM154, TMEM65, TMEM86A, TMSB10, TNFAIP2, TNFRSF21, TNFRSF9, TNNI2, TOB1, TP53INP2, TPM4, TREM2, TRPV2, TTC39A, TULP4, TWSG1, TYROBP, UAP1L1, UNC93B1, UPP1,
VIM, VWA5A, VWF, WSB2, ZC3H12D, ZFAND2A, ZFHX3, ZFP36, ZFP36L1, ZNF473, ZNF705A, ZNF710, ZRANB3

Set: valproic acid_mus musculus_gpl6885_gse35291
Study: GSE35291
Link: http://www.ncbi.nlm.nih.gov/geo/query/acc.cgi?acc=GSE35291
